# Genes Down-Regulated In Corpus Callosum Of BACHD Vs WT Mice PMID31015293

Organism: Homo sapiens
Source: Enrichr library HDSigDB Human 2021
Set type: gene signatures collected for Huntington's disease research
Resource: https://www.hdinhd.org/

Genes (10):
- ANKRD17 (ankyrin repeat domain 17)
- ERMN (ermin)
- FABP5 (fatty acid binding protein 5)
- FABP5P3 (fatty acid binding protein 5 pseudogene 3)
- GRB14 (growth factor receptor bound protein 14)
- MSMO1 (methylsterol monooxygenase 1)
- PLP1 (proteolipid protein 1)
- RPS2 (ribosomal protein S2)
- TMEFF2 (transmembrane protein with EGF like and two follistatin like domains 2)
- UGT8 (UDP glycosyltransferase 8)

Study: PMID:31015293
